Organism: Homo sapiens
Source: Harmonizome dataset Carcinogenome Chemical Perturbation Carcinogenicity Signatures
Set type: small molecule perturbation
Association: gene-small molecule perturbation associations by differential expression of gene following small molecule perturbation
Measurement: gene expression by L1000 assay

Increased expression (38):
STIMATE, LCN2, RPL39L, MYLK, SUV39H1, ADRB2, CBR3, KLHL21, HERC6, MOK, CIAO3, IKZF1, CHN1, GPATCH8, ANO1, KDM5A, VGLL4, TIAM1, MAN2B2, STXBP1, NOSIP, LAGE3, HLA-DRA, WASF3, TLR4,
BCLAF1, WDR11, CD4, NUDT19, CSK, NUDT1, TP53RK, SF3B1, UBFD1, CILK1, EGF, C1GALT1, TCFL5

Decreased expression (25):
- CDC20 (cell division cycle 20)
- ST6GALNAC2 (ST6 N-acetylgalactosaminide alpha-2,6-sialyltransferase 2)
- RPN1 (ribophorin I)
- DNAJA3 (DnaJ heat shock protein family (Hsp40) member A3)
- LDHD (lactate dehydrogenase D)
- PCCB (propionyl-CoA carboxylase subunit beta)
- SLC7A5 (solute carrier family 7 member 5)
- CCNB2 (cyclin B2)
- PCNA (proliferating cell nuclear antigen)
- HERPUD1 (homocysteine inducible ER protein with ubiquitin like domain 1)
- FIS1 (fission, mitochondrial 1)
- RPS5 (ribosomal protein S5)
- RFC2 (replication factor C subunit 2)
- SPAG4 (sperm associated antigen 4)
- COPG1 (coat protein complex I subunit gamma 1)
- PRPF4 (pre-mRNA splicing tri-snRNP complex factor PRPF4)
- TM9SF3 (transmembrane 9 superfamily member 3)
- SUPV3L1 (Suv3 like RNA helicase)
- TOMM22 (translocase of outer mitochondrial membrane 22)
- NFKBIL1 (NFKB inhibitor like 1)
- PRAF2 (PRA1 domain family member 2)
- RGS2 (regulator of G protein signaling 2)
- CCNB1 (cyclin B1)
- CORO1C (coronin 1C)
- TDP2 (tyrosyl-DNA phosphodiesterase 2)

Gene set: CRCGN013_HEPG2_24H:M05
isopropanol 2.65 um perturbation at 24 h in HEPG2 (Carcinogenome)
